Organism: Homo sapiens
Source: Enrichr library HDSigDB Human 2021
Set type: gene signatures collected for Huntington's disease research
Resource: https://www.hdinhd.org/

Genes (251):
ABHD14B, ACE, ACVR1B, ADAM22, ADAT1, ADD3, ADGRE2, ADGRE5, AGTRAP, AHCTF1, ALDH5A1, ALS2, AMFR, AMMECR1, ANAPC1, ANKRD34B, ANLN, AP4S1, APPBP2, AQP1, ARHGAP12, ASAH2, AZI2, B3GALT5, B4GALNT1,
B4GALT5, B4GALT6, BCL11A, BEX1, BEX2, BIN3, BLMH, C1GALT1C1, CALCRL, CAMK1, CCT7, CD164, CD200R1, CD200R1L, CDC20, CDC26, CDC7, CDH22, CENPH, CHAC2, CHAF1A, CHRAC1, CHST11, CHST12, CIRSR,
CLEC4E, CNOT10, COL15A1, COMP, CRLF1, CTSD, CX3CR1, CYB561D2, CYCS, CYCTP, DBN1, DEAF1, DENND6A, DLAT, DLD, DNAJB7, DOLPP1, DPF1, DYNC2I2, EFR3A, ELF2, EMB, EMC1, EPB41L3, EPM2A,
ERCC1, ERI3, FAM171A1, FBP1, FBP2, FBXL6, FBXW4, FHL1, FLAD1, FRAT1, FRAT2, G6PD, GABRG1, GAL3ST1, GEMIN4, GIT2, GK2, GLG1, GMPS, GRB14, GTF2H2, GTF2H2C, GTF2H2C_2, HADH, HDHD5,
HIC2, HRG, HSPE1, INPP5E, ISOC2, ITFG1, ITGB1, ITSN1, KCNIP3, KCTD10, KIF9, KLF13, LAT2, LDB3, LYNX1, LYNX1-SLURP2, MACF1, MAD2L1BP, MAGEH1, MAK16, MAP2K6, MAP3K12, MAP7D2, MARCHF7, MCUB,
MECR, MID2, MINK1, MLIP, MMP16, MOSPD1, MPV17, MRPL10, MSL3, MSRB1, MSTO1, MYO5B, NAIP, NBN, NEK7, NFKBIA, NGB, NIPA2, NIPAL1, NKIRAS1, NMNAT3, NOSIP, NPAS3, NR4A3, NRBP2,
NUFIP1, NUTF2, NXT1, OAS1, OLIG1, ORC1, OSTC, P2RY6, PALLD, PARD6A, PCM1, PGAP1, PGK1, PGP, PHF1, PIGN, PIK3R5, PIKFYVE, PLEKHB2, PRKN, PRMT1, PRR5, PSMC5, PSME3, PSMG1,
PTDSS2, PTPMT1, PTPRN2, PTS, PUS3, RAB39A, RAD1, RAD9A, RALGPS2, RAMP1, RBM47, RDH14, RECK, RGS1, RNASE4, ROR2, RPL24, RSU1, RTCA, RUVBL1, S1PR3, SAE1, SEC23A, SLC22A5, SLC25A3,
SLC40A1, SLCO1A2, SLFN12, SLFN12L, SLURP2, SMAD9, SMYD3, SPAG6, SREBF1, SRSF10, SYT10, SYT9, TACC3, TAS2R4, TAX1BP1, TBCK, TET2, THAP11, TLR2, TMEM120A, TMEM259, TMEM59, TMEM87A, TNNI1, TOB2,
TOM1L2, TOR1AIP2, TRAPPC5, TSC22D3, TSN, TTC39B, UBE2J1, UBE2J2, UCHL5, UCN, VAMP5, VPS53, VPS8, VSTM2B, WBP2, WDR53, WWC1, XPNPEP1, XPOT, YBX3, ZBTB32, ZC3HC1, ZFAND2A, ZNF319, ZNF593,
ZNF644

Gene set: Up-regulated Soluble Proteins In Hippocampus Of 12 Wk R6/2 Mice PXD004973
